Pempidine
Homo sapiens, Enrichr library LINCS L1000 Chem Pert Consensus Sigs

Set type: genes differentially expressed after treatment with a drug or compound
Resource: https://maayanlab.cloud/sigcom-lincs/#/Download

Up-regulated or higher (248):
FYB1, AKR1C1, SWAP70, GIMAP4, GABRE, DACH1, CD1D, HAS2, FXYD5, TPM2, MSRB2, AGTR1, NID2, HOXC6, GPI, UTRN, TMEM243, FRMD4A, STUB1, TLR4, PTPRN2, RAB32, CCDC92, ALDH1A2, TATDN2,
CTR9, ELOC, WFDC2, PFKP, TSPYL5, TFF1, TMEM164, RRAS2, MSN, NEFM, PCSK1, STXBP1, COPS2, SLIT2, NCK1, SMC1A, PNMA2, TMEM176A, PARD3, FOLR1, GNAS, SCG5, HMG20B, PTGER4, BEX1,
XAF1, IL6ST, CALCA, MET, CARS2, SVIL, TAC1, IDI1, NECTIN3, ENPP2, ZNF160, NR3C1, MBD2, CX3CR1, ASPA, MAL, AKR1C3, P2RY13, MGAM, TCN1, NR2F1, RASSF4, CPVL, ISL1, F2RL1,
ABCG1, PLN, TOPBP1, CLINT1, FGR, GUSB, FLNB, POSTN, SRGN, PLAT, TKT, CACNA2D3, RGS5, MAFB, GREM1, TMEM176B, CHGB, MYOF, TMEM47, MAGED1, TPBG, DOK5, RPS6KA3, CAPN3, GTPBP8,
LTA4H, SPARC, UCP2, CDK5R1, MECOM, FN1, CDC42EP3, PITRM1, PTP4A2, CYFIP2, FABP5, ADGRL2, MNDA, KAT6B, UCHL1, EML3, PCYOX1, TRIOBP, SYT1, YME1L1, IMPA2, LGSN, RARRES1, COL4A3, KIF5B,
BASP1, UBQLN2, IGSF6, FHL1, DAPK1, VIM, RGS4, HAUS2, PGD, DPYD, AHNAK2, SERPINA1, PDSS1, ENO2, COL1A2, AP1S2, CD200, TRAPPC3, PCDH9, BMP6, BHLHE41, PCP4, CLEC7A, GRK5, EIF3F,
SLC16A4, KCNJ15, RTN1, TFPI2, NAV2, PLXND1, COL4A6, CHST2, SLC7A11, WAC, TGFBR2, CDK5RAP3, FXYD2, FLRT3, FGL2, MSLN, AKR7A2, MYH11, ATP8B1, PUF60, AKT3, NRN1, RAB14, NPIPB3, ID1,
USP6NL, ALDH1A1, NDNF, PAK1, SCAND1, MMP7, LRP2, HLA-DPB1, SLC6A14, TNFRSF21, PRPF18, CXCL14, GSTP1, RNH1, AKR1C2, SETBP1, FMO2, LGR5, COL1A1, SYNJ2, ARMCX1, HSPA14, PPP6C, COL16A1, SUSD4,
LPAR6, DHX29, SNX7, FOXG1, ADA2, OGN, TESC, EHBP1L1, SLC37A4, KCTD12, ATP8A1, ANXA11, PTGS2, CUL3, DKK1, IFRD2, LY6E, SCD, FOXD1, MEIS2, MPZL2, CDH2, SLC47A1, NR2F2, ANPEP,
OAS1, RRP8, NREP, BBOX1, CACNA2D2, LTF, ABCG2, RASA4, GIMAP6, COL6A3, AMPD3, OXTR, TIMP2, KIF14, AKR1B1, HLA-DQA1, DLC1, C5, GSTA4, MTPAP, SPINK1, SLC7A7, GDI2

Down-regulated or lower (247):
PDGFRA, SDC3, FAM3C, FBLN1, MEX3D, ISOC1, EPB41L4B, GPR171, GALNT3, COMP, GPM6B, KRT6A, DUSP10, ENOPH1, COQ8A, LMO4, KRT6B, MDN1, TGIF1, EXOSC4, GJA1, MOCOS, TBX3, PCGF3, VAMP8,
NR0B1, KRT19, DNAJA3, RAB38, NAT1, FXYD3, LGALS3, ALDH1A3, ZNF468, SLC38A2, C1R, SLC26A2, WASHC4, METRN, KIAA0040, NCAN, PLP2, PAPOLA, SLC6A8, GAS1, INHBB, SCGB2A2, SCRG1, PPBP, PROM1,
CCL5, PLIN2, SPARCL1, LRIG1, IL32, SLC12A2, PLA2G2A, IRS2, PF4, TRIM2, NNT, MGST3, MPHOSPH6, GFAP, IFI27, IQGAP2, CAMK2N1, GZMA, TTLL12, CLU, CRIP2, MT1H, SYBU, F3, RHOB,
MT1F, PPOX, CRIP1, SORL1, STAR, SLC38A1, PCSK6, PAPSS1, S100A2, PARP2, SERPINA3, DNAJC12, PIP4K2C, MMP11, APOD, MTCL1, SORD, HBD, KRT8, CELF1, GPX1, DUSP5, AGT, AZGP1, ABLIM1,
FTH1, GZMB, NFIB, ANGPTL2, DAAM1, ASNS, MT1HL1, TPSAB1, WFDC1, PRDX3, IGFBP5, CPA3, CCNB1IP1, TDO2, ASF1A, VIPR1, ZBTB16, MYCN, DLK1, LBH, GOLM1, NDRG2, IGFBP4, SLC39A8, HOPX,
PHLPP1, SCGB2A1, RUNX1, ITGAV, CYP26B1, RNF167, RAB8A, PEG3, CNN3, DRC9, CST6, NDFIP1, TSPAN12, RASSF2, RGL1, MT1E, SPON2, ZNF586, EFHD1, VDR, IL1R1, TSPAN13, XCL1, BAALC, DNAJC6,
CST7, KRT23, TPSB2, MYBL1, CD9, EIF1AY, COBL, CD163, CEMIP2, HTATIP2, CLDND1, PPP2R5E, SLC24A3, IL17RB, SDC4, RAB13, MXRA7, COL15A1, AMMECR1, EGLN3, DEFB1, CALU, IRF6, GZMK, TUBB2A,
PRKAR2B, BID, MRS2, SLC1A3, FOXL2, JAG1, TMEM45A, KCNK3, GALNT1, TSC22D1, S100A14, MT1X, OPLAH, PACSIN2, PRF1, MYCBP, GALNT7, AKAP11, ALOX5AP, MMP19, PLAU, TARP, RGCC, SCGB1D2, TFRC,
ARHGAP5, SERPINA5, THBS1, RARRES2, NFATC3, LIMA1, MT2A, P2RY14, CERS2, PRG2, CHMP4A, GATM, MB, MAP7, RHOBTB3, CLC, CYP11A1, BAZ1A, CTNND1, FKBP11, PTCH1, KDM5D, SLC39A14, ENPP4, KRT17,
GAL, ACKR3, NKG7, XYLT1, TMEM100, PBX1, MPO, CCN1, F13A1, GNLY, SOX9, SFRP4, FDXR, SELENOW, MT1G, MEIS1, MT1M, COG2, MT3, MRTFB, CKB, BIK
